Organism: Homo sapiens
Source: CM4AI KOLF21J CRISPRi Gene Perturbation Atlas, Harmonizome

Up-regulated genes (226):
GJB5, WDR64, TRIM15, NDST4, TUBB1, SERPINA12, C10orf62, RTBDN, HGD, PTGER4, ACSBG2, SUPT4H1, CCNA1, SERPINA5, ZNF214, GCM1, TUBA8, ITPRID1, INAFM1, CARD18, JPH3, HAO2, LTBP2, SHCBP1L, ATG9B,
MFNG, GPR20, FOXM1, LRRK2, SCG2, NUDC, ODAD2, FIBIN, CHCT1, SPDYE2, SLC35D3, SNAI2, MIOX, H4C14, MRPL55, PRB2, OVOL3, RTN4RL1, ETV3L, GJB1, SNRPC, FBXO4, CD27, TRIM33, ROCK2,
AIFM3, HAL, CKAP4, KRT86, NHLRC2, MORN5, IGIP, RDM1, IFIH1, IL19, KLF9, SIX3, CD19, RHAG, ADGRE2, ATAD3C, MUC20, PPP1R14D, TLR9, ADGRA1, NIM1K, IFITM5, WFDC8, POTEI, MRLN,
NOX1, CLCA4, C7orf57, PRTN3, CYB5R4, DEPP1, PMCH, NUTM2D, TARS1, EDAR, GNRH2, KLHL1, PRSS21, MFGE8, MISP, LRRC15, PROC, LIAT1, RBPMS, OR5A1, SLC25A45, LIPJ, EMX2, IMPG1, MRPL45,
RASA4B, FAN1, SGSM3, SFXN3, PGR, LMOD3, PKD2L1, HLA-DOA, PIGZ, IL33, OIT3, CACNA1A, S100A14, GATA2, RPL28, BNIP5, SFI1, PCDHGA9, C19orf18, MYH7B, GPR83, RBBP9, KLHL31, GCGR, HTATIP2,
SLC6A17, DLK1, CCDC62, NHLRC4, CRH, POLR3H, SLC25A34, DCST2, AXDND1, TCAF2, C10orf67, MS4A15, GABRD, ARHGAP24, CASP5, PCDHGB5, PABIR2, ACTL10, SLC13A5, UPB1, SMIM29, DNAH2, ARMH2, ANKS4B, CELA2A,
CD79A, C1QBP, LIFR, CD300A, HHLA2, ANGPTL8, CHADL, THSD8, SNX30, VCX3B, GPR12, UGT1A8, TREH, GPR26, CTSF, ASPA, MYOT, CLEC4A, THTPA, IFITM10, EPOP, NMBR, PSKH1, KCNC2, HKDC1,
GRIA2, CA1, EGFLAM, SLCO1C1, TNFSF4, ARHGEF25, AHCYL1, ZNF225, CH25H, NXPH3, GP1BB, FFAR4, R3HDML, MAEL, COA3, OLFML1, CITED1, LY96, ABR, DUSP8, UPK2, GDF9, LAPTM4B, PIP5K1C, RPS10,
TP63, INTS15, SRGN, DEFB134, IL36R, SLC11A1, FBP1, OR8A1, SLC22A7, HRG, NAT10, BIN2, IRX4, CLIP4, TOMM6, CYP26C1, MT1M, PAX9, OLIG1, LRRIQ3, FOXO6, CPZ, GAR1, IZUMO3, LAIR1,
TAF7L

Silenced gene: ONECUT1
